# CRCGN017_MCF10A.WT.HP_24H:H01

Organism: Homo sapiens
Source: Harmonizome dataset Carcinogenome Chemical Perturbation Carcinogenicity Signatures
Set type: small molecule perturbation
Association: gene-small molecule perturbation associations by differential expression of gene following small molecule perturbation
Measurement: gene expression by L1000 assay

n-nitrosopiperidine 100.46 um perturbation at 24 h in MCF10A.WT.HP (Carcinogenome)

Increased expression (8):
- RELB (RELB proto-oncogene, NF-kB subunit)
- CCNA1 (cyclin A1)
- ABCC5 (ATP binding cassette subfamily C member 5)
- TEX10 (testis expressed 10)
- ZNF586 (zinc finger protein 586)
- PACSIN3 (protein kinase C and casein kinase substrate in neurons 3)
- GRB10 (growth factor receptor bound protein 10)
- FIS1 (fission, mitochondrial 1)

Decreased expression (9):
- CCDC86 (coiled-coil domain containing 86)
- CD58 (CD58 molecule)
- GOLT1B (golgi transport 1B)
- GDF15 (growth differentiation factor 15)
- CAB39 (calcium binding protein 39)
- GLRX (glutaredoxin)
- KRT14 (keratin 14)
- TUBA4A (tubulin alpha 4a)
- ACAA1 (acetyl-CoA acyltransferase 1)
